Gene set: PLCG1
Species: Homo sapiens
Database: Harmonizome dataset CM4AI KOLF21J CRISPRi Gene Perturbation Atlas
Description: phospholipase C, gamma 1. The protein encoded by this gene catalyzes the formation of inositol 1,4,5-trisphosphate and diacylglycerol from phosphatidylinositol 4,5-bisphosphate. This reaction uses calcium as a cofactor and plays an important role in the intracellular transduction of receptor-mediated tyrosine kinase activators. For example, when activated by SRC, the encoded protein causes the Ras guanine nucleotide exchange factor RasGRP1 to translocate to the Golgi, where it activates Ras. Also, this protein has been shown to be a major substrate for heparin-binding growth factor 1 (acidic fibroblast growth factor)-activated tyrosine kinase. Two transcript variants encoding different isoforms have been found for this gene. [provided by RefSeq, Jul 2008] (NCBI Entrez Gene Database, 5335)
Set type: gene perturbation
Association: gene-gene perturbation associations by differential expression of gene A following perturbation of gene B
Measurement: gene expression by RNA-seq

Increased expression (229):
TLE6 CACNG3 KLK4 CEND1 UNC13C CRYGB IZUMO1 SPDYE4 LRRIQ3 BHLHE40 MAGIX PTGER1 PDZD9 RLN1 LPAR5 TGM1 ERVV-2 ROPN1L IRX5 MAMLD1 NR4A3 POTEI SLC25A41 GJA10 PEAR1
SDR9C7 BSND PPBP BTC MILR1 ZNF492 ADGRG1 CASP4 SKOR2 SIGLEC7 CCDC38 LGI1 SPINK13 HBZ HBB PTK6 TNFSF4 SLC10A6 KCNE4 RGPD3 ADH1A SSTR3 ASPA MYOM2 TNIP3
HAS1 MS4A15 OR2AJ1 CCDC87 FAM3D LITAFD C10orf53 MYL10 GATA3 OR7D2 PARVG SLC22A1 SYT15 TAS1R2 TAS1R1 SLC2A7 ACER1 CFAP157 CIROP DEPP1 CRAMP1 NEMP2 HTD2 H1-6 CAPN9
ADGRG7 TIMD4 OOSP1 CBLN3 CD79A LIX1 TNFRSF19 TNFRSF14 CFAP99 RAB41 LIPC RLBP1 ZNF575 TLR6 SBSN OVOL1 S100B CCR3 FAM186A KCNT1 ZNF257 SH3TC1 SH3TC2 PVRIG CCDC83
TBXA2R OR2M3 CERKL CLDN34 COL17A1 PRR20G TBX1 CT55 IGFBP1 PTPN22 KCNK3 FNDC9 CCDC154 IL9R CRYBA1 SLC17A8 KCNS2 BTNL8 AQP4 CLEC4D HKDC1 C2CD4A FAM177B LAIR1 MUC17
PRM1 KLF1 MAP3K19 FAM163A NOX1 KCNN4 GLOD5 OR9A4 ISL1 DCAF12L2 ANKRD55 DYDC1 ST18 CTSW TOMM20L HOXD10 TPSAB1 OTP MEPE PRG2 IL18RAP SMPD1 CCDC177 SPDEF FOXS1
SNAI2 RNASE7 NLRP14 MSLN APOL3 B4GALNT1 PTGDR DAND5 KMO SLITRK1 PRSS57 ZMYND15 CHRFAM7A CMTM5 SCNN1B OBSCN ADAM21 CATSPER4 ZNF506 DTX1 KIAA1671 GPR141 MBD4 ZGPAT RBFOX1
FBXO43 FLRT2 NUDT17 AFG2A HSD17B8 BBS12 LYRM1 CCS GUCY1B1 ANKRD42-DT STK39 FBXL15 ITGA3 RNGTT SETD1A GABPB1 GPC3 ZNF133 OGN CNST POLR1F MGAM GMIP ARIH2 C22orf15
NPY1R MFAP3L ELOB SCYL1 NCS1 OLFML2A TTBK1 CRLF2 EMILIN2 ASMT ARMC12 FER1L6 AMPH DTNBP1 RHCE ABCA1 POLR1E THG1L ZBTB41 STRN DGKK CIBAR1 BUB1B-PAK6 ZC3H12B TRNP1
TUBG2 DPP10 TUT7 WDR35

Decreased expression (89):
SYPL2 HSF2BP VPS37D JAK3 NEK4 EFNB1 ZDHHC13 CYP4V2 GMPR SPAG4 SYP NRK SH2D7 TMPRSS11E LURAP1L TXLNB TRPM2 C10orf90 HTR4 RNF17 DNAH2 USP26 C2orf72 DRP2 MSC
AP5S1 SLC2A9 PDCD1 HLA-DOB DAW1 PCDHA13 ALDH3B1 FYB2 TMEM272 NLRC3 LY96 LY6G6D SMIM47 CAPN11 ZSCAN20 CD7 TIMP1 SMPDL3A PCDH10 FUZ N4BP2 ZNF77 EIF2B2 YPEL3 WASF3
PHLDB3 CORO2A DUSP6 CRYGS ZIM3 RBP1 SFRP2 NECAB3 CYP1B1 HYPK LCA5L ACAD10 SEC14L1 NOP10 LRRC34 ZC2HC1A SSR3 TKT FAHD2B SRCIN1 ZBTB12 FAM120A COL8A1 KCNJ11 TCOF1
BEX3 PTTG1 ECD ACSF2 LMO4 ZNF551 G3BP2 GABARAP SIT1 SPATS2L THOC3 NSL1 CRB2 SLC38A5
